Organism: Homo sapiens
Source: Harmonizome dataset DeepCoverMOA Drug Mechanisms of Action
Set type: drug perturbation
Association: gene-small molecule associations by differential expression of gene following small molecule perturbation
Measurement: protein expression by mass spectrometry

High expression (99):
BORA, MAN2C1, HIF1A, GRHL1, TRAF3IP2, MID1IP1, GPR179, NME4, B4GALNT1, TTLL5, PRKCG, SGSH, HYCC2, YAF2, NR4A2, COX10, C15orf40, STARD4, SLC2A4RG, PLAAT3, LSM10, ENC1, CXXC5, RAB27B, COQ7,
CASTOR2, ZNF205, PMF1, NEIL1, MARCHF7, COX16, VIM, ARL15, RAC3, TRAF5, ERG28, PXMP4, CERS4, TTC31, ITGA6, RABEP2, UBE2W, ZFP37, HCFC2, DBI, ARHGAP31, FKTN, ZDBF2, HECA, ROBO3,
FDFT1, PACRGL, RSAD1, WSB1, G2E3, SGSM1, GSE1, INPP5E, KIAA0586, CD320, PSIP1, ADCY9, COX5A, ERH, SMIM19, MKNK2, ISCA1, TMEM38B, SSNA1, FAM161A, COA4, SP100, DCAF16, COA5, DTX3L,
ATE1, TNFRSF12A, ADIRF, F2RL1, GON7, ROR1, SNTB1, TMOD2, AIRIM, ANKS3, KHNYN, MED22, CKS2, PIK3CD, FBXO46, ST3GAL4, FAM162A, OSTM1, DNAL1, HYAL2, LRRC45, JMJD8, ATG4C, CDC25B

Low expression (99):
PPP1R26 NPHP3 EPB41L1 PTPN21 DNAL4 ATP8B3 MYO3A DNAH14 CSRNP1 FBRSL1 DNAH2 MYH6 ZSCAN32 SYN2 P3H2 DMD KMT2B PIP DROSHA DOCK11 ABHD2 NR1D2 ZNF496 AAMDC PTTG1IP
TMEM41B ZNF594 AASDH GALNT5 AZGP1 POF1B CMTM4 SUGCT MT2A NIN ATXN1L FBXL20 ZNF805 PRKRIP1 PPIE PEG10 ZNF724 CMC1 CCDC82 SNX25 ALDH1A1 GPANK1 RGN EYS TRPM7
FHIT TRMT2B LRP11 TMTC2 BAG3 SMARCC2 OGG1 CHCHD2P9 LENG9 KBTBD11 QTGAL GALNT13 TTLL4 SHFL AKIRIN2 MMP14 SRSF9 ELAC1 PEMT HSP90AA4P NPHP1 DNAH5 HOXB9 RGL2 BLZF1
FBXW4 PLEKHG5 POLR2I SLC44A2 MT1X ATP9B RGPD8 CCNG1 NF1 PXDN LOXL2 SH3RF2 TMEM14C CAV2 VWA1 BCL2L12 COA6 ACTN3 ZSCAN31 ZNF275 TMEM59 EPDR1 MKS1 ZNF624

Gene set: DP-agonist13
Link: https://pubchem.ncbi.nlm.nih.gov/compound/10216733
